LJP005 HT29 24H-trametinib-0.37
Homo sapiens, Enrichr library LINCS L1000 Chem Pert

Set type: genes differentially expressed after treatment with a drug or compound
Resource: https://clue.io/

Up-regulated or higher (181):
ABAT, ABCA5, ACKR3, ADH1C, AKR1C3, ALDH5A1, AMACR, ANK3, ANPEP, AOC1, ARMCX1, ARMCX3, ASAH1, ATP9A, AUH, BAZ2B, BCL6, BDH2, BEX1, BEX4, BNIP3L, CALCOCO1, CAT, CBLB, CCNG2,
CCPG1, CDH17, CDKN1C, CEACAM6, CEBPA, CFB, CITED2, CLIC5, COL11A1, CTSA, CYP4B1, DDAH2, DDX17, DDX60, DECR1, DEFB1, DEPTOR, DNAJB2, DZIP3, EFNA1, ENPP4, ERBB3, ERBB4, FAM13A, FGFR2,
FMO5, FOLR1, FOXO3, FOXO4, FTH1, FUCA1, GABARAP, GABARAPL2, GLS, GPR137B, GPX3, GRAMD2B, GSDMB, GSN, GSTA1, H1-2, H2AC6, H2BC5, HBP1, HECA, HERC6, HLA-B, HLA-C, HLA-DQA1, HLA-E,
HLA-F, HMOX1, HSPA1A, HTATIP2, IDH1, IFI6, IGBP1, IL1R1, IL32, IRF7, IRF9, KCNJ16, KDM3A, KLHL24, KRT7, LAMP2, LCN2, LIMK2, LXN, LY75, MAF, MAGED2, MAN1A1, MARCHF8, MINDY1,
MKRN1, MME, MVP, MXI1, N4BP2L2, NBR1, NCOA2, NEU1, NMRK1, NPC2, NRIP1, NUPR1, OPTN, ORAI3, PBLD, PBXIP1, PCK1, PDE4DIP, PDZK1IP1, PHYH, PIK3C2B, PIK3IP1, PIK3R1, PIK3R3, PINK1,
PROM1, PROS1, PRR15L, PRSS8, PSMB8, PTPRK, QPRT, RAB17, RAB29, RAB9A, RARRES1, RBKS, REG1A, RNF128, RRAGD, SCGB2A1, SCPEP1, SELENBP1, SESN1, SGK1, SH3BGRL, SKAP2, SLC15A2, SLC1A1, SLC34A2,
SLC35E2B, SLC3A1, SLC44A4, SLC4A4, SMPDL3A, SOX4, SPINK1, SST, ST6GALNAC2, SULT1A1, TMEM59, TNFSF10, TP53TG1, TPP1, TRIM2, TSC22D3, TSPAN31, TTC39A, TXNIP, UCP2, VDAC1, VPS13B, VTCN1, WBP1L, WDR45,
WDTC1, WFDC2, WIPI1, YPEL5, ZKSCAN1, ZNF91

Down-regulated or lower (185):
DHFR, NOLC1, HPRT1, SNRPD1, SKP2, RFC3, DUSP6, CD320, ATAD2, AQP3, TNC, KIF20A, PBK, UPP1, EREG, NUSAP1, MELK, UBE2S, SEH1L, DKC1, ADORA2B, FABP5, INPP1, MYLK, PPAT,
DBF4, MTCL1, PHLDA2, MYBL2, SYNCRIP, AURKB, DLGAP5, MCM6, SERPINB5, PAICS, UCK2, BIRC5, LRRC59, ELOVL6, FST, POLD2, ATF5, TIPIN, FEN1, CHEK1, MCM3, CTNNAL1, NCAPG, RUVBL1, GINS1,
RAD51, MRTO4, S100P, AMD1, DTL, SERPINE2, PRC1, TK1, ASF1B, IARS1, MCM4, TMEM158, KRT13, MCM2, CENPU, DDX21, CDT1, CDC45, HJURP, SRM, GINS2, TRIP13, CTPS1, ODC1, TYMS,
PCLAF, SNRPB, MKI67, FGFBP1, NAT10, BOP1, RRM2, C1QBP, CCNB2, PA2G4, CCNA2, DNAJC9, DKK1, LOXL1, YKT6, RRS1, CAVIN1, TOP2A, CCN1, CCDC86, ANP32E, WDR12, EIF4EBP1, CKS1B, AGPAT5,
TMPO, PFKP, SPC25, MCM7, RANBP1, FOSL1, CEP55, PDSS1, MCM10, CDCA4, BUB1, ENO1, AURKA, SFN, BRCA1, TPX2, IFRD2, OIP5, VRK1, ID1, SHCBP1, FOXM1, ABCE1, SLC35F2, PYCR1,
LIG1, IER3, FASN, ENC1, POLE2, CDC6, IPO7, NDC80, PUS7, CSE1L, PHLDA1, AREG, MRPL12, MYC, MAD2L1, SMC2, TUBB2A, PTGS2, TNFRSF21, DSCC1, NOP16, CIT, LMNB1, KIF11, NME1,
ZWINT, LMNB2, UBE2C, CDCA3, BMAL2, SLC7A1, H2AX, DPH2, EXO1, PRMT1, GEMIN4, RFC5, CENPN, SPINK5, GCH1, PUM3, SUV39H1, ACOT7, PFAS, CCND1, PNP, GAL, CDC20, ECT2, PLK1,
MCM5, HSPD1, RRP15, ASPM, CENPA, HSPA8, CDK1, TRAP1, BYSL, NPM3
